Organism: Homo sapiens
Source: Enrichr library LINCS L1000 Chem Pert
Set type: genes differentially expressed after treatment with a drug or compound
Resource: https://clue.io/

Up-regulated or higher (63):
ADAM22 ANK1 AQP1 ARCN1 ARHGAP35 ARPP19 BNIP3 C5 CAP1 CDC45 CEBPZ CHD5 CHRNA5 CLCNKB CRK CYCS DICER1 DNASE2B DTNA ELAC2 EN1 EPCIP EVL GATD3 GOLT1B
HAVCR1 HHLA1 HMOX1 HSP90B1 HUNK ICAM1 IL17RC ITPK1 JTB KIF22 KLHL21 LHX1 LSM14A MVB12B NOX4 NPRL3 NR0B1 NR0B2 NRIP3 NSUN6 PPP1R14B PSG6 PTK2B REG1CP SEC63
SLC35A1 SMYD3 SOS2 STRAP STX1A SYNGR3 SYT1 SYT11 TADA3 WASHC3 YRDC ZNF586 ZWILCH

Down-regulated or lower (38):
CFAP68, CDC34, HS3ST1, CHN2, CDS2, CNDP2, DDX19A, HADHB, NR1H2, CHIC2, DHX38, KIAA0753, ATXN2L, BLOC1S1, PWP1, PPP1R17, NUBP2, FBLN1, APOC4, GAA, NFKB2, BLNK, ASGR2, CDKN2D, CEP164,
ZNF83, ZNF821, HESX1, CCDC40, TICAM1, FKBP4, HIF1A, ZMYM2, SESN1, ASF1B, APOE, AIMP2, FMO3

Gene list: CPC006 HEC108 6H-ct-200783-10.0
